Set: niflumic acid-5071
Species: Homo sapiens
Database: Harmonizome dataset CMAP Signatures of Differentially Expressed Genes for Small Molecules
Set type: small molecule perturbation
Association: gene-small molecule associations by differential expression of gene following small molecule perturbation
Measurement: gene expression by microarray

Increased expression (99):
PID1, HEG1, EPN3, PPARA, ZXDB, ACOXL, TRIM33, DNAJB12, CLIC2, SIGLEC8, ALLC, PLAG1, NEUROD1, PHC3, KHDRBS2, PKNOX1, ARC, LARP7, GIMAP5, PIK3IP1, STAT6, PCDH12, TUBB2B, PCOTH, KYNU,
FOXP3, DGCR5, HECW1, PDE11A, ZNF224, PVT1, GNG4, GATA4, XAF1, PDE12, CHRNG, DSTYK, AGPAT4, SCAI, IRF4, PLPPR1, CHST4, CNGB3, NIPAL3, PPP2R2B, HSPA6, USP20, RNF122, GSK3A, ERC2-IT1,
FAM182B, DENND4A, SCN1B, PKNOX2, MMP14, P2RX1, RIN3, MST1, CACNA2D2, SLC16A5, PADI4, ADARB1, CBX2, THOC5, PIK3R1, USP46, KCNN1, DRD1, RAD23B, ELN, CHRNA4, RYR2, SLC1A7, CCZ1, H2BC14,
PTCRA, RBM12B-AS1, PER1, HTR1B, SLC15A1, NIPAL2, PIGO, REEP2, RNF126P1, SERPINB3, ARHGEF15, POM121, KCTD14, FGFR2, NOP16, WNT5B, DOK3, NRAP, SEMA4F, WDR55, CRAT, TRPM3, HIVEP3, EMC3

Decreased expression (99):
LATS1, TNK1, C1orf56, PRSS53, NALF1, RPL13P5, GAL3ST4, TGFBRAP1, LIG4, PAK3, ZNF76, OSBP2, USP5, HOXA4, TRAPPC13, USP18, GTF2I, ZNF254, CDC42EP1, SERGEF, PAX9, IRAK4, HOXA1, STARD3, GPX2,
KDM4D, MNX1, ABCA3, TSKU, ADGRG2, FGF23, C1orf159, TM6SF1, WDR25, ZNF324, EPB41L5, MGP, FAM114A2, IL20RA, ITPKA, TSC22D4, SNAPC2, PGAP6, DPF3, NME5, RRAGB, HDAC5, PRR15L, KCNMB4, BCL9,
FRS3, MAST3, ODF2, MAGEA6, PCYT2, PSKH1, GUCY1B2, CD82, LSM14B, RPP25, TTLL7, ARL14, KYAT1, ZNF37BP, ZNF286A, MPP3, MTA2, EPS8L2, IL11RA, ETNK2, TEDC2, ZNF804A, CCP110, SULT1B1, NEAT1,
NFKBIL1, NXPH4, RUSC2, LOC100286895, DRC9, TMEM242, CABYR, TAB1, RIBC2, FBXL7, FZD3, ZNF415, PBLD, OTUB2, DRC4, H2BC15, ZNF862, EHF, KBTBD11, LOC100287590, ERF, MICALL2, NOD1, PHEX
